CPC012 MCF7 24H-bas 00535043-10.0
Homo sapiens, Enrichr library LINCS L1000 Chem Pert

Set type: genes differentially expressed after treatment with a drug or compound
Resource: https://clue.io/

Up-regulated or higher (55):
- ACTL7A (actin like 7A)
- ADH5 (alcohol dehydrogenase 5 (class III), chi polypeptide)
- AP1S1 (adaptor related protein complex 1 subunit sigma 1)
- ASAP2 (ArfGAP with SH3 domain, ankyrin repeat and PH domain 2)
- ASCL1 (achaete-scute family bHLH transcription factor 1)
- BET1 (Bet1 golgi vesicular membrane trafficking protein)
- BEX4 (brain expressed X-linked 4)
- BHLHE40 (basic helix-loop-helix family member e40)
- BRD3OS (BRD3 opposite strand)
- CAPN1 (calpain 1)
- CAPRIN1 (cell cycle associated protein 1)
- CASP6 (caspase 6)
- CBFA2T2 (CBFA2/RUNX1 partner transcriptional co-repressor 2)
- CDC14A (cell division cycle 14A)
- CDKN2D (cyclin dependent kinase inhibitor 2D)
- CSF2RA (colony stimulating factor 2 receptor subunit alpha)
- DDX31 (DEAD-box helicase 31)
- DLGAP4 (DLG associated protein 4)
- DSG2 (desmoglein 2)
- DTNA (dystrobrevin alpha)
- DUSP22 (dual specificity phosphatase 22)
- ELP4 (elongator acetyltransferase complex subunit 4)
- ENTREP3 (endosomal transmembrane epsin interactor 3)
- ETV2 (ETS variant transcription factor 2)
- FRS2 (fibroblast growth factor receptor substrate 2)
- FUS (FUS DNA/RNA binding protein)
- GABBR2 (gamma-aminobutyric acid type B receptor subunit 2)
- GGCX (gamma-glutamyl carboxylase)
- GMNN (geminin DNA replication inhibitor)
- GRIK1 (glutamate ionotropic receptor kainate type subunit 1)
- GYS1 (glycogen synthase 1)
- HAVCR1 (hepatitis A virus cellular receptor 1)
- HSPA1L (heat shock protein family A (Hsp70) member 1 like)
- HTR3A (5-hydroxytryptamine receptor 3A)
- IFNGR1 (interferon gamma receptor 1)
- IGF2BP2 (insulin like growth factor 2 mRNA binding protein 2)
- IL22RA1 (interleukin 22 receptor subunit alpha 1)
- LDHC (lactate dehydrogenase C)
- LMO4 (LIM domain only 4)
- MIA2 (MIA SH3 domain ER export factor 2)
- NAXD (NAD(P)HX dehydratase)
- NOTCH1 (notch receptor 1)
- NOTCH2 (notch receptor 2)
- NUBP2 (NUBP iron-sulfur cluster assembly factor 2, cytosolic)
- NVL (nuclear VCP like)
- PPFIBP2 (PPFIB scaffold protein 2)
- PPIA (peptidylprolyl isomerase A)
- PPP2R5D (protein phosphatase 2 regulatory subunit B'delta)
- PROS1 (protein S)
- PTPRC (protein tyrosine phosphatase receptor type C)
- PTPRO (protein tyrosine phosphatase receptor type O)
- SMC1A (structural maintenance of chromosomes 1A)
- TAX1BP1 (Tax1 binding protein 1)
- WSB1 (WD repeat and SOCS box containing 1)
- ZWINT (ZW10 interacting kinetochore protein)

Down-regulated or lower (45):
ZC2HC1C CDK10 GFI1B APOOL ASH1L MYL9 FERMT2 GNAS C1orf35 GRK3 SLC35F6 CD86 CENPN RPN1 ECEL1 HROB APOC4 BRCA2 LRP10 STAT5B ASGR2 EED CDH18 ACTB ERAP1
TIMM17B JMJD6 GRIN2C ABHD2 H2AC11 DUSP3 CDC6 NUSAP1 ASB4 PAFAH1B3 AAK1 C6orf62 ADCY1 PSME2 CES3 DRAP1 CENPA DAXX DEGS1 HADHA
